Organism: Homo sapiens
Source: Enrichr library LINCS L1000 Chem Pert
Set type: genes differentially expressed after treatment with a drug or compound
Resource: https://clue.io/

Up-regulated or higher (157):
DCN PIR IRF9 GJA1 HSPA2 CFD RBP1 SOX2 PDGFD TFPI COL4A5 KRT23 WNT5A NSG1 PTN MINDY1 HLA-DPB1 MUC1 SELENOP PLAAT3 ATP1A2 CXCR4 C1S CYP4B1 DKK3
ATF3 SCGB2A2 TNS1 IFI6 FAM13B COL1A2 TYROBP TRIM2 GRHPR ADH1B PLAAT4 ERBB2 IFIT1 BCAM PRUNE2 LAMA4 CLEC2B COL21A1 GSN C1R RABAC1 TPM2 RND3 FAXDC2 ARL6IP5
TAGLN VTCN1 CD74 TMEM47 MATN2 PRSS23 GOLGA8H MECOM HCFC1R1 TFF3 HOOK2 HLA-DRB1 BTBD3 HLA-E SLC35E2B AMZ2 MEF2C MAGED2 CFB KIZ PYCARD RNASE1 ISG15 ORAI3 IFI27
EFNA1 TKTL1 GPM6B ITM2B SCGB1D2 TNFSF10 WIPI1 LIMK2 CCNF FEZ1 EPHA3 PTGS1 FKBP1B TNNC1 DNAJB2 IFITM1 ANXA4 POLD4 HCAR3 H2AC6 AKR1C3 IGFBP5 ST6GALNAC2 RARRES1 LUM
METRN MVP BST2 TP63 ERBB4 ACKR3 H2BC5 JUN TP53TG1 HLA-DPA1 TRPS1 IFI35 HLA-DRA SORBS1 TTC39A BTG1 CEBPD COL3A1 RTN2 GALC HBP1 GPC4 H1-2 SLC67A1 PDCD4
EPHX1 AXIN1 ALDH6A1 SESN1 TNNT1 TGFBR3 CYP2B7P SERPINF1 PRAME NUPR1 AHNAK2 WFDC1 CRYAB SCGB2A1 NDNF C1RL APOD MTSS1 DES C14orf132 GLUL SCRG1 CCNG2 YPEL5 PROM1
FBLN1 SLC6A8 SH3BGRL FOLR1 TRIM22 PDZRN3 KIF5C

Down-regulated or lower (96):
- RGS4 (regulator of G protein signaling 4)
- IGLJ3 (immunoglobulin lambda joining 3)
- IGFBP3 (insulin like growth factor binding protein 3)
- DUSP4 (dual specificity phosphatase 4)
- ABCE1 (ATP binding cassette subfamily E member 1)
- NOLC1 (nucleolar and coiled-body phosphoprotein 1)
- GPRC5A (G protein-coupled receptor class C group 5 member A)
- IGHM (immunoglobulin heavy constant mu)
- AMD1 (adenosylmethionine decarboxylase 1)
- POU2AF1 (POU class 2 homeobox associating factor 1)
- EFHD2 (EF-hand domain family member D2)
- GINS2 (GINS complex subunit 2)
- UBE2S (ubiquitin conjugating enzyme E2 S)
- FOSL1 (FOS like 1, AP-1 transcription factor subunit)
- EIF2S1 (eukaryotic translation initiation factor 2 subunit alpha)
- PLAUR (plasminogen activator, urokinase receptor)
- CDC25A (cell division cycle 25A)
- MCM10 (minichromosome maintenance 10 replication initiation factor)
- PHLDA1 (pleckstrin homology like domain family A member 1)
- SRSF7 (serine and arginine rich splicing factor 7)
- ENC1 (ectodermal-neural cortex 1)
- CEMIP2 (cell migration inducing hyaluronidase 2)
- MTHFD2 (methylenetetrahydrofolate dehydrogenase (NADP+ dependent) 2, methenyltetrahydrofolate cyclohydrolase)
- STX1A (syntaxin 1A)
- GLS (glutaminase)
- KIF14 (kinesin family member 14)
- POLR3G (RNA polymerase III subunit G)
- DUSP6 (dual specificity phosphatase 6)
- SCML1 (Scm polycomb group protein like 1)
- CD55 (CD55 molecule (Cromer blood group))
- KRT81 (keratin 81)
- PAICS (phosphoribosylaminoimidazole carboxylase and phosphoribosylaminoimidazolesuccinocarboxamide synthase)
- TACSTD2 (tumor associated calcium signal transducer 2)
- DKK1 (dickkopf Wnt signaling pathway inhibitor 1)
- CD24 (CD24 molecule)
- POLE2 (DNA polymerase epsilon 2, accessory subunit)
- PPAT (phosphoribosyl pyrophosphate amidotransferase)
- PDLIM5 (PDZ and LIM domain 5)
- GUCY1A1 (guanylate cyclase 1 soluble subunit alpha 1)
- HAT1 (histone acetyltransferase 1)
- MAK16 (MAK16 homolog)
- SLCO4A1 (solute carrier organic anion transporter family member 4A1)
- GAL (galanin and GMAP prepropeptide)
- ODC1 (ornithine decarboxylase 1)
- SLC20A1 (solute carrier family 20 member 1)
- CCNA2 (cyclin A2)
- DUSP5 (dual specificity phosphatase 5)
- PHLDA2 (pleckstrin homology like domain family A member 2)
- RRM2 (ribonucleotide reductase regulatory subunit M2)
- JMJD6 (jumonji domain containing 6, arginine demethylase and lysine hydroxylase)
- KRT7 (keratin 7)
- ID3 (inhibitor of DNA binding 3)
- MCM6 (minichromosome maintenance complex component 6)
- CTPS1 (CTP synthase 1)
- SMAGP (small cell adhesion glycoprotein)
- LTF (lactotransferrin)
- CDC20 (cell division cycle 20)
- NETO2 (neuropilin and tolloid like 2)
- PFKP (phosphofructokinase, platelet)
- EIF4EBP1 (eukaryotic translation initiation factor 4E binding protein 1)
- NOP16 (NOP16 nucleolar protein)
- HSP90AA1 (heat shock protein 90 alpha family class A member 1)
- HES1 (hes family bHLH transcription factor 1)
- YRDC (yrdC N6-threonylcarbamoyltransferase domain containing)
- HSPH1 (heat shock protein family H (Hsp110) member 1)
- CHORDC1 (cysteine and histidine rich domain containing 1)
- FEN1 (flap structure-specific endonuclease 1)
- MAFF (MAF bZIP transcription factor F)
- CPVL (carboxypeptidase vitellogenic like)
- TSPAN5 (tetraspanin 5)
- SYNCRIP (synaptotagmin binding cytoplasmic RNA interacting protein)
- GRPEL1 (GrpE like 1, mitochondrial)
- CDK1 (cyclin dependent kinase 1)
- TLR4 (toll like receptor 4)
- UCK2 (uridine-cytidine kinase 2)
- CHST11 (carbohydrate sulfotransferase 11)
- SPRY4 (sprouty RTK signaling antagonist 4)
- TNFRSF12A (TNF receptor superfamily member 12A)
- NBL1 (NBL1, DAN family BMP antagonist)
- MCM4 (minichromosome maintenance complex component 4)
- CSGALNACT1 (chondroitin sulfate N-acetylgalactosaminyltransferase 1)
- DTL (denticleless E3 ubiquitin protein ligase adapter)
- IGHD (immunoglobulin heavy constant delta)
- IER3 (immediate early response 3)
- TIPIN (TIMELESS interacting protein)
- PNN (pinin, desmosome associated protein)
- ZWINT (ZW10 interacting kinetochore protein)
- HMGA2 (high mobility group AT-hook 2)
- KRT18 (keratin 18)
- ETV1 (ETS variant transcription factor 1)
- EPHA2 (EPH receptor A2)
- FABP5 (fatty acid binding protein 5)
- ITGB5 (integrin subunit beta 5)
- PNP (purine nucleoside phosphorylase)
- CCND1 (cyclin D1)
- CDC6 (cell division cycle 6)

Set: LJP005 A375 24H-PD-184352-0.04
